Gene set: CRCGN009_HEPG2_24H:I24
Species: Homo sapiens
Database: Harmonizome dataset Carcinogenome Chemical Perturbation Carcinogenicity Signatures
Description: n-(2-bromo-2-ethylbutanoyl)urea 0.63 um perturbation at 24 h in HEPG2 (Carcinogenome)
Set type: small molecule perturbation
Association: gene-small molecule perturbation associations by differential expression of gene following small molecule perturbation
Measurement: gene expression by L1000 assay

Increased expression (22):
- INPP4B (inositol polyphosphate-4-phosphatase type II B)
- ZNF589 (zinc finger protein 589)
- HLA-DMA (major histocompatibility complex, class II, DM alpha)
- LCN2 (lipocalin 2)
- ABHD6 (abhydrolase domain containing 6, acylglycerol lipase)
- MAP7 (microtubule associated protein 7)
- PRKCH (protein kinase C eta)
- LPAR2 (lysophosphatidic acid receptor 2)
- PRR15L (proline rich 15 like)
- CHN1 (chimerin 1)
- STK10 (serine/threonine kinase 10)
- HLA-DRA (major histocompatibility complex, class II, DR alpha)
- IKZF1 (IKAROS family zinc finger 1)
- EVL (Enah/Vasp-like)
- ADRB2 (adrenoceptor beta 2)
- NOTCH1 (notch receptor 1)
- SASH3 (SAM and SH3 domain containing 3)
- PARP2 (poly(ADP-ribose) polymerase 2)
- ASCC3 (activating signal cointegrator 1 complex subunit 3)
- BLMH (bleomycin hydrolase)
- TM9SF3 (transmembrane 9 superfamily member 3)
- UBQLN2 (ubiquilin 2)

Decreased expression (29):
CDKN1B, HERPUD1, IARS2, HACD3, FGFR4, PCNA, HYOU1, NGRN, OXA1L, ZNF586, MAP4K4, SNX11, KDM3A, CD320, CAB39, FASTKD5, CSK, GOLT1B, LRPAP1, CDC20, PPOX, ST6GALNAC2, HSPB1, NSDHL, LDHD,
YME1L1, STIMATE, TXNDC9, RBM15B
